Organism: Homo sapiens
Source: Enrichr library LINCS L1000 Chem Pert Consensus Sigs
Set type: genes differentially expressed after treatment with a drug or compound
Resource: https://maayanlab.cloud/sigcom-lincs/#/Download

Up-regulated or higher (248):
ABCC4, ADAM19, ADGRG2, ADH1B, ADIRF, ADRB2, AKAP12, ALDH7A1, ALOX15B, ALOX5, ANG, ANKRD17, ANXA2, AP1S2, APBB2, APMAP, APOD, AQP3, AUTS2, AXIN1, BPHL, CAPN6, CASP10, CAST, CAV1,
CAV2, CCL19, CCNB2, CD99, CDCA4, CDH11, CEACAM1, CFI, CHD7, COL11A1, COL4A3, COL9A3, CPA3, CSNK1A1, CST3, CSTA, CTNND1, CTSH, CTSK, CX3CR1, CXCL14, CYBA, DBI, DCXR, DDB2,
DEFA5, DGKD, DHCR24, DHDDS, DHRS2, DMBT1, DRC9, DUSP22, DYNLT3, EEF1D, EMP3, ENPEP, ENPP1, ENPP2, EPN2, EXT1, EXTL2, F13A1, F2RL1, FABP7, FADS2, FASN, FCER1A, FCER1G, FGFR2,
FMO1, FMO2, FOXC1, FXYD3, FXYD6, G0S2, GATA6, GFPT2, GJA1, GPX3, GRB14, HERC5, HERC6, HLA-DOB, HLA-DQB1, HMGB2, HS3ST1, HSPA4L, ICAM2, IFI30, IFI44L, IFIT1, IFITM2, IFITM3, IRX5,
ISOC1, JAG1, JAM3, JMJD6, KANK1, KAT6B, KCNN4, KCTD14, KDM5A, KDM6A, KHDRBS3, KIT, KLF2, KMO, KRT14, L1TD1, LGALS1, LPXN, LRRC17, LTBP1, LTF, LXN, MAGEA3, MAGEB2, MAOA,
MAPKAPK2, MAST4, MATN2, MDK, MEIS2, MGAM, MGP, MINDY1, MNDA, MORC4, MS4A6A, MT2A, NAV3, NCF4, NFKB2, NHERF1, NINL, NPY1R, NR2F1, NR2F2, NR4A2, NUSAP1, OAS1, OAS3, OGN,
OLFM4, OLFML3, OPHN1, OSBPL10, OTUB1, PADI2, PAF1, PAPSS1, PAX6, PBX1, PCGF2, PDK3, PDZK1, PDZRN3, PGC, PHLDA2, PLA2G2A, PLAAT3, PLAAT4, PLAT, PMP22, PNMA8A, PPP1R10, PPP1R1A, PPP1R3C,
PRC1, PRKAR2B, PRPF40A, PRRG1, PRUNE1, PTN, RAB38, RAC2, RARRES1, RARRES2, REG1A, RHOB, RNASE1, RNASE6, RNF19B, RPL36, RPS5, S100A7, S100A8, S100A9, SAA4, SCD5, SCUBE2, SDC1, SELENOP,
SELPLG, SEMA4C, SERPINA1, SERPINA3, SERPINB4, SERPINF1, SETBP1, SFRP1, SH3BGRL, SHROOM2, SHTN1, SINHCAF, SLC24A3, SLC37A4, SOX11, SOX9, SRPX, SSX1, SSX2IP, STK26, STON1, SUCO, SULT1C2, SUV39H1, SVIL,
SYNGR2, SYNJ2, TBC1D9, TCN1, TGFA, TMX4, TNFSF10, TNFSF4, TNIK, TRAPPC2L, TSPYL5, TXNIP, UBA6, UBR4, UGT2B28, UGT8, USP13, WASHC4, WFDC2, WLS, WWTR1, ZBTB20, ZFP36L1

Down-regulated or lower (249):
ID1, SPINK2, GCLC, HOPX, TICAM1, MCL1, PRKAG2, LRRN3, TXNDC9, GPNMB, ALG8, MRPL3, ZNF586, PLPPR4, SV2A, ZNF468, PNMA1, RIT1, PPP2R3C, INHBB, BRD4, PDE8B, TNFRSF21, HECA, TG,
DLC1, ATG3, PHACTR1, BAG1, TAP1, ENG, SLC22A4, PLXNC1, TMEM14A, IL6R, ITGAE, STC2, B4GALT1, TLE4, GOLGA8A, DLD, FOXD1, RPN1, SH3YL1, ARPP21, SDCBP, CD248, EIF5A, DUSP14, MMP9,
ADCY3, RAB11FIP1, HSPA5, MXRA7, CHFR, HSPA8, IKBKE, KLF7, ZMAT3, INHBA, ADAM9, WFDC1, CPE, RAD23B, CDIPT, GLA, DHRS7, RCAN1, AMDHD2, ABCG1, AKAP8L, NPR3, YTHDF1, SORL1, PEG3,
RND3, CALB1, COL4A2, AKAP7, ATP5PB, FUT3, FKBP11, PDPK1, RFK, XPA, ZNF91, IL32, SLC39A14, ALCAM, NTRK2, IL20RA, MAPK1, TBX3, MN1, SULF1, CPT1A, SORBS3, TMEM135, STAT1, MGLL,
CDC50A, TGFBI, CXCL5, NAT1, PIM1, WNT5A, ELN, CCN1, TACC1, MAP7, FOXE1, SLC17A5, ITFG1, SLC38A1, GCG, BCL2, DENND1B, CCDC90B, GLUD2, CD2AP, KRT8, TREM1, HSPB7, MT1M, EPHB6,
TWF1, TAX1BP3, RUNX3, PSMB8, AKR1C1, COLEC11, SLC38A2, TSKU, UQCRC2, METTL9, SDC2, BAALC, MMD, ATP9A, SEL1L, AMIGO2, MICAL2, HEPH, GAL, ALAS2, P2RX5, NETO2, IRF8, ECM1, CD3D,
GLUD1, BRCA1, RGCC, KCNAB2, ALDH5A1, MYB, DLX5, LBH, CEMIP, ANXA1, EEF1A2, B4GALT4, ESR1, TSPAN5, GPR88, SKAP2, GDE1, GREM1, LY75, MYCN, RELB, RAB11FIP2, CRK, GSTA1, PKP3,
GOLT1B, HLA-DQA1, ZFP36L2, MICALL1, RFTN1, PTK2B, SLIT3, TRIM58, RTCA, NMNAT2, TBXA2R, TSHR, THY1, TP53I3, LSM5, GREM2, ATF3, SIGIRR, GRAMD2B, ARMCX3, LEF1, BEX3, TMEM204, FBXO9, IKZF1,
CDC45, ADM, MAB21L2, FOCAD, PLK1, DYRK3, ERG, HTATIP2, TSPAN7, CTSB, GLI2, VWF, ATP6V1A, ACKR3, MPPED2, CDH13, DEPTOR, AMMECR1, CEP57, AKR1C2, ZNF512B, TARBP1, RASA4, DDX6, SLC2A5,
CLEC2B, ITGA8, CLTB, DMAC2L, ANKRD12, DIO1, NFATC3, PRKCH, TNFRSF11B, CLDN7, IFRD2, CLIC5, PSMD4, VPS35, TCIM, CHGB, STMN2, PPA1, ATP6V1H, JTB, HIRA, PRAME, ZSCAN18, LIMS2

Gene list: Debrisoquin
